CPC006 PC3 24H-bi 2536-10.0
Homo sapiens, Enrichr library LINCS L1000 Chem Pert

Set type: genes differentially expressed after treatment with a drug or compound
Resource: https://clue.io/

Up-regulated or higher (122):
- ACAA2 (acetyl-CoA acyltransferase 2)
- ACAN (aggrecan)
- ACAP1 (ArfGAP with coiled-coil, ankyrin repeat and PH domains 1)
- ACO2 (aconitase 2)
- ACOX1 (acyl-CoA oxidase 1)
- ADAM23 (ADAM metallopeptidase domain 23)
- AHCYL2 (adenosylhomocysteinase like 2)
- AKR1C2 (aldo-keto reductase family 1 member C2)
- APOE (apolipoprotein E)
- APPBP2 (amyloid beta precursor protein binding protein 2)
- ARFGEF1 (ARF guanine nucleotide exchange factor 1)
- ARHGAP33 (Rho GTPase activating protein 33)
- ARHGAP35 (Rho GTPase activating protein 35)
- ARHGAP6 (Rho GTPase activating protein 6)
- ARID1A (AT-rich interaction domain 1A)
- ATAD2 (ATPase family AAA domain containing 2)
- ATP6V0A2 (ATPase H+ transporting V0 subunit a2)
- ATXN2L (ataxin 2 like)
- AZGP1 (alpha-2-glycoprotein 1, zinc-binding)
- B3GALT4 (beta-1,3-galactosyltransferase 4)
- BCL7C (BAF chromatin remodeling complex subunit BCL7C)
- BLM (BLM RecQ like helicase)
- C1orf116 (chromosome 1 open reading frame 116)
- C1QA (complement C1q A chain)
- C1QB (complement C1q B chain)
- CA4 (carbonic anhydrase 4)
- CALD1 (caldesmon 1)
- CAMK2B (calcium/calmodulin dependent protein kinase II beta)
- CAPN10 (calpain 10)
- CAPN9 (calpain 9)
- CASP1 (caspase 1)
- CCDC22 (CCC complex scaffolding subunit CCDC22)
- CCND1 (cyclin D1)
- CCND2 (cyclin D2)
- CCR1 (C-C motif chemokine receptor 1)
- CCR9 (C-C motif chemokine receptor 9)
- CD4 (CD4 molecule)
- CDC45 (cell division cycle 45)
- CENPN (centromere protein N)
- CEP104 (centrosomal protein 104)
- CNOT8 (CCR4-NOT transcription complex subunit 8)
- COL18A1 (collagen type XVIII alpha 1 chain)
- COL6A3 (collagen type VI alpha 3 chain)
- COPS7B (COP9 signalosome subunit 7B)
- COPS8 (COP9 signalosome subunit 8)
- CRISP1 (cysteine rich secretory protein 1)
- CSTF1 (cleavage stimulation factor subunit 1)
- CSTF2 (cleavage stimulation factor subunit 2)
- CTAG2 (cancer/testis antigen 2)
- CYP2R1 (cytochrome P450 family 2 subfamily R member 1)
- DKK3 (dickkopf Wnt signaling pathway inhibitor 3)
- DLG4 (discs large MAGUK scaffold protein 4)
- DLGAP2 (DLG associated protein 2)
- DNMT3L (DNA methyltransferase 3 like)
- DPM3 (dolichyl-phosphate mannosyltransferase subunit 3, regulatory)
- DYRK2 (dual specificity tyrosine phosphorylation regulated kinase 2)
- DYSF (dysferlin)
- EGFR (epidermal growth factor receptor)
- EI24 (EI24 autophagy associated transmembrane protein)
- EIF2B3 (eukaryotic translation initiation factor 2B subunit gamma)
- ELAVL1 (ELAV like RNA binding protein 1)
- EML4 (EMAP like 4)
- EN1 (engrailed homeobox 1)
- EPOR (erythropoietin receptor)
- EPS8L1 (EPS8 signaling adaptor L1)
- ERG (ETS transcription factor ERG)
- ERG28 (ergosterol biosynthesis 28 homolog)
- FAM174C (family with sequence similarity 174 member C)
- FUT4 (fucosyltransferase 4)
- GBE1 (1,4-alpha-glucan branching enzyme 1)
- GNL3L (G protein nucleolar 3 like)
- GOLGB1 (golgin B1)
- GRB10 (growth factor receptor bound protein 10)
- GRK6 (G protein-coupled receptor kinase 6)
- H2BC4 (H2B clustered histone 4)
- HDAC6 (histone deacetylase 6)
- HSP90AA1 (heat shock protein 90 alpha family class A member 1)
- IGF1R (insulin like growth factor 1 receptor)
- IKBKB (inhibitor of nuclear factor kappa B kinase subunit beta)
- INKA2 (inka box actin regulator 2)
- ISYNA1 (inositol-3-phosphate synthase 1)
- ITPR3 (inositol 1,4,5-trisphosphate receptor type 3)
- KCNK1 (potassium two pore domain channel subfamily K member 1)
- KCNQ2 (potassium voltage-gated channel subfamily Q member 2)
- KCTD14 (potassium channel tetramerization domain containing 14)
- KIF15 (kinesin family member 15)
- LAP3 (leucine aminopeptidase 3)
- LEPR (leptin receptor)
- LINC00588 (long independently transcribed non-coding RNA 588)
- MAMLD1 (mastermind like domain containing 1)
- MT1G (metallothionein 1G)
- NAP1L1 (nucleosome assembly protein 1 like 1)
- NBR1 (NBR1 autophagy cargo receptor)
- NCR3 (natural cytotoxicity triggering receptor 3)
- NOS2 (nitric oxide synthase 2)
- NOTCH1 (notch receptor 1)
- NOX5 (NADPH oxidase 5)
- NPM1 (nucleophosmin 1)
- NPM3 (nucleophosmin/nucleoplasmin 3)
- NSUN7 (NOP2/Sun RNA methyltransferase family member 7)
- ODR4 (odr-4 GPCR localization factor homolog)
- PNP (purine nucleoside phosphorylase)
- POU5F1P4 (POU class 5 homeobox 1 pseudogene 4)
- PPIG (peptidylprolyl isomerase G)
- PPP6R1 (protein phosphatase 6 regulatory subunit 1)
- PSMG1 (proteasome assembly chaperone 1)
- QTGAL (queuosine-tRNA galactosyltransferase)
- RAD50 (RAD50 double strand break repair protein)
- RAP2A (RAP2A, member of RAS oncogene family)
- RASGRP2 (RAS guanyl releasing protein 2)
- RSU1 (Ras suppressor protein 1)
- SKP1 (S-phase kinase associated protein 1)
- SOX4 (SRY-box transcription factor 4)
- SRCAP (Snf2 related CREBBP activator protein)
- STUM (stum, mechanosensory transduction mediator homolog)
- SZRD1 (SUZ RNA binding domain containing 1)
- TAF1A (TATA-box binding protein associated factor, RNA polymerase I subunit A)
- TAF4 (TATA-box binding protein associated factor 4)
- TLR5 (toll like receptor 5)
- TMEM177 (transmembrane protein 177)
- VCAM1 (vascular cell adhesion molecule 1)
- YME1L1 (YME1 like 1 ATPase)

Down-regulated or lower (115):
- AKT3 (AKT serine/threonine kinase 3)
- EPHB1 (EPH receptor B1)
- HTR2C (5-hydroxytryptamine receptor 2C)
- IKBKB (inhibitor of nuclear factor kappa B kinase subunit beta)
- ATF1 (activating transcription factor 1)
- BCL6 (BCL6 transcription repressor)
- CLU (clusterin)
- GABRP (gamma-aminobutyric acid type A receptor subunit pi)
- HBB (hemoglobin subunit beta)
- FBXW10B (F-box and WD repeat domain containing 10B)
- METTL4 (methyltransferase 4, N6-adenosine)
- CYP1A1 (cytochrome P450 family 1 subfamily A member 1)
- MAP2K7 (mitogen-activated protein kinase kinase 7)
- ADD3 (adducin 3)
- KCNJ5 (potassium inwardly rectifying channel subfamily J member 5)
- GNPDA1 (glucosamine-6-phosphate deaminase 1)
- KCND3 (potassium voltage-gated channel subfamily D member 3)
- COL11A1 (collagen type XI alpha 1 chain)
- CIRBP (cold inducible RNA binding protein)
- DDX5 (DEAD-box helicase 5)
- COCH (cochlin)
- RAMP2 (receptor activity modifying protein 2)
- SLC5A6 (solute carrier family 5 member 6)
- KNG1 (kininogen 1)
- TOP2A (DNA topoisomerase II alpha)
- EIF3H (eukaryotic translation initiation factor 3 subunit H)
- DSP (desmoplakin)
- RUVBL1 (RuvB like AAA ATPase 1)
- TRAPPC6A (trafficking protein particle complex subunit 6A)
- KNL1 (kinetochore scaffold 1)
- RBM23 (RNA binding motif protein 23)
- PTPRC (protein tyrosine phosphatase receptor type C)
- MROH9 (maestro heat like repeat family member 9)
- GABRR2 (gamma-aminobutyric acid type A receptor subunit rho2)
- CLDN18 (claudin 18)
- CALHM2 (calcium homeostasis modulator family member 2)
- TACC2 (transforming acidic coiled-coil containing protein 2)
- TMEM267 (transmembrane protein 267)
- FKBP1A (FKBP prolyl isomerase 1A)
- ATP6V1D (ATPase H+ transporting V1 subunit D)
- ADAM12 (ADAM metallopeptidase domain 12)
- MSH6 (mutS homolog 6)
- GATA3 (GATA binding protein 3)
- HNRNPH3 (heterogeneous nuclear ribonucleoprotein H3)
- STK25 (serine/threonine kinase 25)
- NALF2 (NALCN channel auxiliary factor 2)
- RPA3 (replication protein A3)
- COL4A3 (collagen type IV alpha 3 chain)
- ELK4 (ETS transcription factor ELK4)
- ACSBG1 (acyl-CoA synthetase bubblegum family member 1)
- ABHD6 (abhydrolase domain containing 6, acylglycerol lipase)
- GPX7 (glutathione peroxidase 7)
- ARHGAP33 (Rho GTPase activating protein 33)
- COL10A1 (collagen type X alpha 1 chain)
- TMCO1 (transmembrane and coiled-coil domains 1)
- LINC00574 (long independently transcribed non-coding RNA 574)
- MYBL2 (MYB proto-oncogene like 2)
- USP14 (ubiquitin specific peptidase 14)
- ABHD17A (abhydrolase domain containing 17A, depalmitoylase)
- ATP2B3 (ATPase plasma membrane Ca2+ transporting 3)
- CCL5 (C-C motif chemokine ligand 5)
- ARL3 (ARF like GTPase 3)
- DNASE1L1 (deoxyribonuclease 1 like 1)
- RECK (reversion inducing cysteine rich protein with kazal motifs)
- PLA2G4A (phospholipase A2 group IVA)
- DRD1 (dopamine receptor D1)
- CAPZB (capping actin protein of muscle Z-line subunit beta)
- IKBKE (inhibitor of nuclear factor kappa B kinase subunit epsilon)
- SCRN1 (secernin 1)
- POLG2 (DNA polymerase gamma 2, accessory subunit)
- GPR161 (G protein-coupled receptor 161)
- NOC2L (NOC2 like nucleolar associated transcriptional repressor)
- CDKN1C (cyclin dependent kinase inhibitor 1C)
- SHC1 (SHC adaptor protein 1)
- CD209 (CD209 molecule)
- ANKHD1 (ankyrin repeat and KH domain containing 1)
- ANAPC5 (anaphase promoting complex subunit 5)
- FZD7 (frizzled class receptor 7)
- BAHCC1 (BAH domain and coiled-coil containing 1)
- AP3D1 (adaptor related protein complex 3 subunit delta 1)
- GAPDH (glyceraldehyde-3-phosphate dehydrogenase)
- ZEB1 (zinc finger E-box binding homeobox 1)
- KYAT3 (kynurenine aminotransferase 3)
- PUF60 (poly(U) binding splicing factor 60)
- ETF1 (eukaryotic translation termination factor 1)
- RPAP1 (RNA polymerase II associated protein 1)
- GPD2 (glycerol-3-phosphate dehydrogenase 2)
- PCM1 (pericentriolar material 1)
- FBLN2 (fibulin 2)
- NUP133 (nucleoporin 133)
- AKT1 (AKT serine/threonine kinase 1)
- WNT6 (Wnt family member 6)
- COL16A1 (collagen type XVI alpha 1 chain)
- TRIM2 (tripartite motif containing 2)
- EIF5A (eukaryotic translation initiation factor 5A)
- NAV2 (neuron navigator 2)
- UBE2L6 (ubiquitin conjugating enzyme E2 L6)
- ALG6 (ALG6 alpha-1,3-glucosyltransferase)
- GRM4 (glutamate metabotropic receptor 4)
- ACTR5 (actin related protein 5)
- MTCL1 (microtubule crosslinking factor 1)
- ARAP2 (ArfGAP with RhoGAP domain, ankyrin repeat and PH domain 2)
- CHD3 (chromodomain helicase DNA binding protein 3)
- NISCH (nischarin)
- MVB12B (multivesicular body subunit 12B)
- RAB21 (RAB21, member RAS oncogene family)
- EED (embryonic ectoderm development)
- CLEC7A (C-type lectin domain containing 7A)
- CDKN2D (cyclin dependent kinase inhibitor 2D)
- THAP11 (THAP domain containing 11)
- ATP2A3 (ATPase sarcoplasmic/endoplasmic reticulum Ca2+ transporting 3)
- EPB41L1 (erythrocyte membrane protein band 4.1 like 1)
- HTR3A (5-hydroxytryptamine receptor 3A)
- CROCCP3 (CROCC pseudogene 3)
- IARS2 (isoleucyl-tRNA synthetase 2, mitochondrial)
